# Dihydroartemisinin_NCI-H2347

Organism: Homo sapiens
Source: Harmonizome dataset Tahoe Therapeutics Tahoe 100M Perturbation Atlas
Set type: drug perturbation
Association: gene-drug perturbation associations by differential expression of gene following drug perturbation
Measurement: gene expression by RNA-seq

Dihydroartemisinin perturbation in NCI-H2347 cell line (Tahoe Therapeutics)

Increased expression (100):
- FN1 (fibronectin 1)
- MYH9 (myosin heavy chain 9)
- NAMPT (nicotinamide phosphoribosyltransferase)
- HSPA5 (heat shock protein family A (Hsp70) member 5)
- PLEC (plectin)
- RPL3 (ribosomal protein L3)
- FXR1 (FMR1 autosomal homolog 1)
- HSP90AB1 (heat shock protein 90 alpha family class B member 1)
- NPM1 (nucleophosmin 1)
- ZFAND3 (zinc finger AN1-type containing 3)
- HNRNPU (heterogeneous nuclear ribonucleoprotein U)
- ELL2 (elongation factor for RNA polymerase II 2)
- DHX15 (DEAH-box helicase 15)
- HNRNPA1 (heterogeneous nuclear ribonucleoprotein A1)
- ABTB2 (ankyrin repeat and BTB domain containing 2)
- MAP4K4 (mitogen-activated protein kinase kinase kinase kinase 4)
- RBM39 (RNA binding motif protein 39)
- GRB10 (growth factor receptor bound protein 10)
- HNRNPA2B1 (heterogeneous nuclear ribonucleoprotein A2/B1)
- HNRNPDL (heterogeneous nuclear ribonucleoprotein D like)
- HSPA8 (heat shock protein family A (Hsp70) member 8)
- FNDC3B (fibronectin type III domain containing 3B)
- EEF2 (eukaryotic translation elongation factor 2)
- MARCHF6 (membrane associated ring-CH-type finger 6)
- DYRK1A (dual specificity tyrosine phosphorylation regulated kinase 1A)
- RPL4 (ribosomal protein L4)
- SPTBN1 (spectrin beta, non-erythrocytic 1)
- RAD21 (RAD21 cohesin complex component)
- ZNF292 (zinc finger protein 292)
- DSCAM (DS cell adhesion molecule)
- LDHA (lactate dehydrogenase A)
- USP3 (ubiquitin specific peptidase 3)
- PPP1R15A (protein phosphatase 1 regulatory subunit 15A)
- YTHDC1 (YTH N6-methyladenosine RNA binding protein C1)
- APLP2 (amyloid beta precursor like protein 2)
- HSPA9 (heat shock protein family A (Hsp70) member 9)
- PAPOLA (poly(A) polymerase alpha)
- HNRNPH1 (heterogeneous nuclear ribonucleoprotein H1)
- MEF2A (myocyte enhancer factor 2A)
- CDC73 (cell division cycle 73)
- SPAG9 (sperm associated antigen 9)
- GARS1 (glycyl-tRNA synthetase 1)
- APP (amyloid beta precursor protein)
- CTNNB1 (catenin beta 1)
- KDM3A (lysine demethylase 3A)
- RNF145 (ring finger protein 145)
- PCBP2 (poly(rC) binding protein 2)
- EEF1A1 (eukaryotic translation elongation factor 1 alpha 1)
- PTK2 (protein tyrosine kinase 2)
- TSC22D2 (TSC22 domain family member 2)
- UBR5 (ubiquitin protein ligase E3 component n-recognin 5)
- CCNL1 (cyclin L1)
- SMG7 (SMG7 nonsense mediated mRNA decay factor)
- FLNA (filamin A)
- NPTN (neuroplastin)
- MAL2 (mal, T cell differentiation protein 2)
- DDX3X (DEAD-box helicase 3 X-linked)
- FAM13A (family with sequence similarity 13 member A)
- KMT2E (lysine methyltransferase 2E (inactive))
- TBL1XR1 (TBL1X/Y related 1)
- RBM33 (RNA binding motif protein 33)
- CANX (calnexin)
- MAP4K5 (mitogen-activated protein kinase kinase kinase kinase 5)
- LAMC2 (laminin subunit gamma 2)
- NCKAP1 (NCK associated protein 1)
- MCL1 (MCL1 apoptosis regulator, BCL2 family member)
- IFRD1 (interferon related developmental regulator 1)
- WAC (WW domain containing adaptor with coiled-coil)
- PLAU (plasminogen activator, urokinase)
- TOP1 (DNA topoisomerase I)
- CDK17 (cyclin dependent kinase 17)
- TARS1 (threonyl-tRNA synthetase 1)
- BTAF1 (B-TFIID TATA-box binding protein associated factor 1)
- DNAJC5 (DnaJ heat shock protein family (Hsp40) member C5)
- EEF1G (eukaryotic translation elongation factor 1 gamma)
- RPL13A (ribosomal protein L13a)
- HSP90B1 (heat shock protein 90 beta family member 1)
- TNIP1 (TNFAIP3 interacting protein 1)
- IRF6 (interferon regulatory factor 6)
- TUFT1 (tuftelin 1)
- QKI (QKI, KH domain containing RNA binding)
- DHX9 (DExH-box helicase 9)
- UPP1 (uridine phosphorylase 1)
- PSMD14 (proteasome 26S subunit, non-ATPase 14)
- MATR3 (matrin 3)
- ITGB1 (integrin subunit beta 1)
- MYO5B (myosin VB)
- NFKBIZ (NFKB inhibitor zeta)
- SET (SET nuclear proto-oncogene)
- LAMB3 (laminin subunit beta 3)
- DUSP10 (dual specificity phosphatase 10)
- EIF3A (eukaryotic translation initiation factor 3 subunit A)
- ANKRD11 (ankyrin repeat domain 11)
- G0S2 (G0/G1 switch 2)
- TRA2B (transformer 2 beta homolog)
- CSDE1 (cold shock domain containing E1)
- ADAM9 (ADAM metallopeptidase domain 9)
- PTP4A2 (protein tyrosine phosphatase 4A2)
- MTMR3 (myotubularin related protein 3)
- PDLIM5 (PDZ and LIM domain 5)

Decreased expression (100):
ITGA2, GAPDH, TMSB10, POTEF, S100A6, IFI27, ACTG1, FTL, SOX4, IFI6, PTMA, ZFP36L1, EFNA5, GPRC5A, P4HA1, CSTB, FBXO32, HSP90AA1, LIMCH1, RALGPS2, ISG15, TXNIP, IFITM1, IFITM3, ENO1,
LPP, IGFBP3, LMO7, LY6E, S100A10, MT2A, KRT19, PLOD2, SMURF1, BASP1, NPEPPS, WSB1, RAB11FIP1, TM4SF1, LMNA, SERPINB1, HMGA1, S100A9, STAT1, CCND1, TMSB4X, PARP14, ZBTB20, TMEM165, HLA-B,
RAI14, VIM, IFI16, AKAP9, DDX60, ATXN1, SAMD4A, RPLP2, ITCH, MAML2, MX2, KMT2C, INPP4B, MDK, TPI1, COXFA4L3, SACK1A, NUCKS1, HSPB1, ACBD3, MACC1, RRBP1, TANC2, MAP3K13, KRT7,
RAD51B, MYO6, FRMD5, F3, ESRP1, NDRG1, HLA-A, CD63, PPP2R3A, CLDN4, SVIL, MCTP2, CCNI, IFI44L, ARHGEF3, MYO1E, SNX6, CD2AP, LGALS3, DUSP6, RPS19, RBM47, YWHAZ, JUP, TEAD1
